# GLIS3

Organism: Homo sapiens
Source: Harmonizome dataset CM4AI KOLF21J CRISPRi Gene Perturbation Atlas
Set type: gene perturbation
Association: gene-gene perturbation associations by differential expression of gene A following perturbation of gene B
Measurement: gene expression by RNA-seq

GLIS family zinc finger 3. This gene is a member of the GLI-similar zinc finger protein family and encodes a nuclear protein with five C2H2-type zinc finger domains. This protein functions as both a repressor and activator of transcription and is specifically involved in the development of pancreatic beta cells, the thyroid, eye, liver and kidney. Mutations in this gene have been associated with neonatal diabetes and congenital hypothyroidism (NDH). Alternatively spliced variants that encode different protein isoforms have been described but the full-length nature of only two have been determined. [provided by RefSeq, Jul 2008] (NCBI Entrez Gene Database, 169792)

Increased expression (260):
SOX7, MYBPC3, PPP1R1A, OSR2, SH2D7, GJB1, LRRC56, PAX7, C6orf58, SIGLEC5, OLFM4, SCNN1G, PGBDF, TM4SF1, PCDHB6, ALB, SLC6A4, COLEC10, SPINK7, TXNDC8, CAMP, BTC, AKR1C2, FABP1, TRIM15,
DNASE1L2, ADH1A, TNIP3, RFPL2, F2, MUC22, CRYGC, B3GNT6, ADH6, TRPC5OS, TSHZ1, VCX, KLLN, CHRNB3, ITIH6, KLKB1, CD69, CELA1, SUSD2, TRPV6, SFTPB, BAAT, BSX, B3GALT2, PTGER2,
LRRC10B, TNS4, KHDC3L, SMIM5, LVRN, SCPPPQ1, AANAT, RD3, SRGN, FOXN4, XKR3, SPATA25, SDR16C5, IQGAP2, CDKL2, CCDC88C, COX8C, SOHLH2, EIF2S3B, PNMA8B, CIMIP2B, C17orf113, CD8B2, CFAP90, IHO1,
ACP4, MEIOSIN, PPP1R2C, CCDC187, GK3, RESF1, LRRC72, TIMD4, SAMD11, PCDHB12, PTPRC, IL12RB1, ISM2, PVRIG, NKX3-1, USH1G, NRN1, SRSF3, SIX6, SLFN11, TUBA3D, CCDC13, NXPE1, TARM1, VCX3A,
GLI2, CACNG2, KCNT1, C1QTNF1, TBX5, SLAMF1, SIM2, NPIPB9, LDHAL6A, CD274, GPAT2, STAB1, DGCR6, SCML4, LRRIQ3, SPO11, ADAM7, NPFFR1, C11orf16, KCNF1, MAMLD1, FAM209B, NOX1, CLEC4G, TMEM132E,
ABCG8, RFPL1, ERICH6, ZNF703, CSTA, GPR19, SYNE3, CXCR6, ANKRD61, HCLS1, LMOD2, CCDC185, PHGR1, CITED1, FKBP1C, TTC24, TTC29, GOLGA8N, PDK4, OR52N4, CFH, ITGAX, MYADML2, SLC6A20, LYL1,
KCNN4, TEKT3, TEX19, EGR2, KLK3, AMN, SCNN1B, ACSBG2, NT5C1B, ITGA8, OR9Q1, TMEM156, NRGN, LPAR5, ALLC, FGF16, HORMAD2, LCP1, TMEM86A, MEST, ANXA8, TRPM8, SNTN, SLC28A1, MSLN,
PADI4, TMPRSS12, EVI5L, C9orf57, CALML6, PCDHGA11, GH1, ESAM, ZNF804B, CYP4A22, ADAM21, CMTM2, CHRFAM7A, SIPA1L3, HSPB9, ST8SIA4, EMCN, TLDC2, PSME4, SPRTN, UNC5B, POC1B-DUSP6, SMPDL3A, KCNK13, ZNF25,
MPP4, TP53INP1, MCAM, NEK2, SAYSD1, BRINP2, STOML1, CYC1, TNS1, ZHX2, DMRTA1, TPM1, CD4, SERP1, COX15, MTCL1, PRP4K, UBE2L3, TMEFF2, C6orf47, NPR1, ZNF559, SH2B3, INO80D, PAN2,
IQCK, ELL2, ZBED4, DFFA, MSRB2, GPCPD1, ZNF626, EIF4EBP1, UTP4, CHMP4C, ZFYVE21, UTP3, ZNF223, RFXAP, HNRNPU, TIA1, POLD3, SAP18, ZNF415, E2F8, GUCY1B1, GPHRB, BAZ2A, SELENOV, PYGO2,
NLGN2, SDC1, SBNO1, PUSL1, NR3C1, METRNL, AP3M1, IGF2R, FAM117B, MSH4

Decreased expression (137):
- NEURL2 (neuralized E3 ubiquitin protein ligase 2)
- MTNR1A (melatonin receptor 1A)
- MAP3K6 (mitogen-activated protein kinase kinase kinase 6)
- DHTKD1 (dehydrogenase E1 and transketolase domain containing 1)
- ELMOD1 (ELMO domain containing 1)
- ABCA2 (ATP binding cassette subfamily A member 2)
- IMMP2L (inner mitochondrial membrane peptidase subunit 2)
- CCDC184 (coiled-coil domain containing 184)
- SHISA4 (shisa family member 4)
- LRRIQ1 (leucine rich repeats and IQ motif containing 1)
- FCGBP (Fc gamma binding protein)
- ZSCAN18 (zinc finger and SCAN domain containing 18)
- DND1 (DND microRNA-mediated repression inhibitor 1)
- ZNF707 (zinc finger protein 707)
- ANKRD31 (ankyrin repeat domain 31)
- RNF170 (ring finger protein 170)
- WASHC1 (WASH complex subunit 1)
- KIF13A (kinesin family member 13A)
- PLEKHA3 (pleckstrin homology domain containing A3)
- MED14 (mediator complex subunit 14)
- ZNF829 (zinc finger protein 829)
- CD36 (CD36 molecule (CD36 blood group))
- SLC12A1 (solute carrier family 12 member 1)
- SETDB1 (SET domain bifurcated histone lysine methyltransferase 1)
- ZNF2 (zinc finger protein 2)
- ALKBH3 (alkB homolog 3, alpha-ketoglutarate dependent dioxygenase)
- TUBB2A (tubulin beta 2A class IIa)
- IRX2 (iroquois homeobox 2)
- RPH3A (rabphilin 3A)
- NOXA1 (NADPH oxidase activator 1)
- TRIM17 (tripartite motif containing 17)
- C2CD4D (C2 calcium dependent domain containing 4D)
- ART3 (ADP-ribosyltransferase 3 (inactive))
- CD300A (CD300a molecule)
- ATG9B (autophagy related 9B)
- LOXL4 (lysyl oxidase like 4)
- MST1R (macrophage stimulating 1 receptor)
- CNGA4 (cyclic nucleotide gated channel subunit alpha 4)
- EIF3CL (eukaryotic translation initiation factor 3 subunit C like)
- ACP7 (acid phosphatase 7, tartrate resistant (putative))
- GRM6 (glutamate metabotropic receptor 6)
- CKB (creatine kinase B)
- TNFRSF19 (TNF receptor superfamily member 19)
- NTRK2 (neurotrophic receptor tyrosine kinase 2)
- PKD1L1 (polycystin 1 like 1, transient receptor potential channel interacting)
- CLCN1 (chloride voltage-gated channel 1)
- CRYGN (crystallin gamma N)
- PTH2 (parathyroid hormone 2)
- DRP2 (dystrophin related protein 2)
- SLC39A4 (solute carrier family 39 member 4)
- FADS6 (fatty acid desaturase 6)
- TTLL10 (tubulin tyrosine ligase like 10)
- OR56A1 (olfactory receptor family 56 subfamily A member 1)
- NLRC4 (NLR family CARD domain containing 4)
- CCDC152 (coiled-coil domain containing 152)
- F2RL2 (coagulation factor II thrombin receptor like 2)
- CASS4 (Cas scaffold protein family member 4)
- PLA2G4B (phospholipase A2 group IVB)
- TRIM24 (tripartite motif containing 24)
- GOLGA6C (golgin A6 family member C)
- CSDC2 (cold shock domain containing C2)
- IDI2 (isopentenyl-diphosphate delta isomerase 2)
- CXorf58 (chromosome X open reading frame 58)
- C11orf96 (chromosome 11 open reading frame 96)
- GOSR2 (golgi SNAP receptor complex member 2)
- ATMIN (ATM interactor)
- GLDN (gliomedin)
- TRNP1 (TMF1 regulated nuclear protein 1)
- NTN4 (netrin 4)
- LTC4S (leukotriene C4 synthase)
- EPHA7 (EPH receptor A7)
- DHX35 (DEAH-box helicase 35)
- RAB11FIP2 (RAB11 family interacting protein 2)
- FBXL5 (F-box and leucine rich repeat protein 5)
- MLXIPL (MLX interacting protein like)
- KCNJ3 (potassium inwardly rectifying channel subfamily J member 3)
- ZNF624 (zinc finger protein 624)
- CCDC194 (coiled-coil domain containing 194)
- HUS1 (HUS1 checkpoint clamp component)
- MTX2 (metaxin 2)
- FBXL18 (F-box and leucine rich repeat protein 18)
- CCDC25 (coiled-coil domain containing 25)
- LINC02560 (long independently transcribed non-coding RNA 2560)
- SLC35A5 (solute carrier family 35 member A5)
- NUBP1 (NUBP iron-sulfur cluster assembly factor 1, cytosolic)
- EXD2 (exonuclease 3'-5' domain containing 2)
- CHMP6 (charged multivesicular body protein 6)
- ALPK3 (alpha kinase 3)
- JKAMP (JNK1/MAPK8 associated membrane protein)
- CHKA (choline kinase alpha)
- MYH14 (myosin heavy chain 14)
- TRPM3 (transient receptor potential cation channel subfamily M member 3)
- PDGFD (platelet derived growth factor D)
- TIMP4 (TIMP metallopeptidase inhibitor 4)
- RPLP2 (ribosomal protein lateral stalk subunit P2)
- DMTF1 (cyclin D binding myb like transcription factor 1)
- ATP23 (ATP23 metallopeptidase and ATP synthase assembly factor homolog)
- ERG28 (ergosterol biosynthesis 28 homolog)
- KLHL32 (kelch like family member 32)
- TJP2 (tight junction protein 2)
- HDAC10 (histone deacetylase 10)
- C19orf84 (chromosome 19 open reading frame 84)
- POU2F3 (POU class 2 homeobox 3)
- ZMYM6 (zinc finger MYM-type containing 6)
- KNTC1 (kinetochore associated 1)
- ATF6 (activating transcription factor 6)
- ZBTB39 (zinc finger and BTB domain containing 39)
- ZSCAN20 (zinc finger and SCAN domain containing 20)
- PTEN (phosphatase and tensin homolog)
- SLC25A33 (solute carrier family 25 member 33)
- SH3BGRL (SH3 domain binding glutamate rich protein like)
- NSD1 (nuclear receptor binding SET domain protein 1)
- LY6G5B (lymphocyte antigen 6 family member G5B)
- LDLRAD4 (low density lipoprotein receptor class A domain containing 4)
- ZNF334 (zinc finger protein 334)
- CEPT1 (choline/ethanolamine phosphotransferase 1)
- UAP1L1 (UDP-N-acetylglucosamine pyrophosphorylase 1 like 1)
- LTV1 (LTV1 ribosome biogenesis factor)
- BCAS4 (breast carcinoma amplified sequence 4)
- SGMS1 (sphingomyelin synthase 1)
- ADGRL3 (adhesion G protein-coupled receptor L3)
- GFOD2 (Gfo/Idh/MocA-like oxidoreductase domain containing 2)
- RCBTB1 (RCC1 and BTB domain containing protein 1)
- ZNF709 (zinc finger protein 709)
- FKTN (fukutin)
- IL18BP (interleukin 18 binding protein)
- CFAP43 (cilia and flagella associated protein 43)
- RAB11A (RAB11A, member RAS oncogene family)
- ATP8A2 (ATPase phospholipid transporting 8A2)
- ATRX (ATRX chromatin remodeler)
- COL27A1 (collagen type XXVII alpha 1 chain)
- RNF185 (ring finger protein 185)
- PCSK5 (proprotein convertase subtilisin/kexin type 5)
- EVA1A (eva-1 homolog A, regulator of programmed cell death)
- TTC39B (tetratricopeptide repeat domain 39B)
- GRM5 (glutamate metabotropic receptor 5)
- SPOCK3 (SPARC (osteonectin), cwcv and kazal like domains proteoglycan 3)
